CPC014 HT29 6H-BRD-K84085265-10.0
Homo sapiens, Enrichr library LINCS L1000 Chem Pert

Set type: genes differentially expressed after treatment with a drug or compound
Resource: https://clue.io/

Up-regulated or higher (5):
ABHD2, AMOT, DKFZP434A062, HSPH1, KRT84

Down-regulated or lower (24):
AKR1B1, ALX3, ARHGAP28, ARHGEF3, CEP85, COQ8A, CTRL, DDIT4, DLEC1, DSG2, DTNA, FAM149B1, FAM153A, HAVCR1, HBB, HDAC6, HLF, HNRNPAB, JPT2, NOS3, NPR2, SH3BP5, SMNDC1, TCERG1
